Organism: Homo sapiens
Source: Harmonizome dataset CM4AI KOLF21J CRISPRi Gene Perturbation Atlas
Set type: gene perturbation
Association: gene-gene perturbation associations by differential expression of gene A following perturbation of gene B
Measurement: gene expression by RNA-seq

Increased expression (302):
TMPRSS11D, PEAR1, SGPP2, SH2D6, TMEM171, MSS51, AIFM3, CACNA1F, YLPM1, OLIG1, COL8A1, SLC23A3, C11orf86, TRIM73, SLC39A4, HGF, CYB561D1, SLC35G6, HLF, UPK3A, ZNF285, NAA60, FGF21, FGF22, CARD18,
UCN, CST9L, PTX3, SPINK1, CYP2E1, MUC1, PCDHB8, PTGFR, TRPV5, PTGS1, MYO16, LGALS9, TSHZ1, ATP1A4, GYS2, MPP4, MYL4, HIC1, SPAG6, LEP, MIXL1, FGF7, ACRBP, MPL, CIART,
MMP20, PTGER1, EDDM3A, TMEM79, TNS4, SPNS2, CD68, CD69, S100A2, S100A1, COL15A1, NPIPA7, HBM, CRYGB, PTK6, SCIN, SPMIP2, MCHR1, CD300LF, SCEL, GPR34, PNLIPRP1, MYH8, RHCG, DNAAF1,
MLN, CEACAM6, SLC2A7, MUSTN1, LMNTD2, PIRT, GNGT2, SQOR, MISP3, DNAAF19, INSYN1, GNG5B, GREP1, RHEX, UBE2L5, H1-8, DEFB131B, VXN, TEKTIP1, SLC49A3, TMEM267, TRMO, H1-6, LOC124909439, TSPAN8,
PRRG2, AGT, FAM43B, PTGDR2, PCDHB10, PCDHB11, ACTL10, LOC390937, DDX47, LTC4S, HNF4A, LOX, SBK3, GPR75, MEOX1, TOR3A, SIM2, OR52E5, CMKLR1, CD70, GATA4, LEKR1, PRDM6, PXDC1, PLEK2,
ARMC12, FAM186A, PRR19, KCNT1, IAPP, C1orf162, CCDC116, SLC25A31, ZC3H12D, ZMYND12, SMYD1, PAG1, MAT1A, GABRQ, IL9R, BEAN1, TBX1, SMIM22, HS3ST6, RASL11A, PRSS54, ABCA13, ACKR3, STMND1, LOXHD1,
LPAR6, SDS, PRH2, TMIGD3, XIRP2, CLEC4D, FCRLB, NCR3LG1, PRPH, SLCO2A1, CXCR2, NOX3, ABTB1, KISS1, CD248, RANBP3L, CHI3L1, DRD5, C2CD4D, CRHR1, EBLN1, SLC14A1, KLK6, ITGBL1, LRRC46,
MDGA1, CCL27, RSAD2, CPO, CNTD1, P2RX1, HOPX, GRIN3A, NIT2, UPK1A, STOML3, TNMD, ANGPTL7, OPN1SW, PGM5, ZNF366, ADAM29, ADAM21, SYT5, HEPN1, CXorf58, STRC, AOC1, BTG2, RDH16,
DBH, CD226, LRRC26, LRRC24, ACAN, CORIN, NRGN, NLRP7, SLC36A2, SGMS2, NNMT, OPALIN, SULT1C3, CYP2J2, MEPE, CARNS1, PATE2, GPR50, SERPINB2, F13A1, WBP2NL, PXT1, SLC7A4, PLGLB1, FUT3,
WNT4, KCNH3, CLCNKA, CLPSL1, ADAM12, ANKRD7, CFAP221, UBN2, GTF2H5, ZNF334, RAI1, CCDC110, MAP1LC3B2, ADH4, MYL11, ACD, CNOT11, GRIK2, PRCD, KCTD11, RUNDC3B, CALCOCO2, RNF114, TLK2, HK1,
PELI1, TARBP1, UBE2T, SPRED2, DGUOK, MFSD11, RELN, ARHGAP29, UGGT2, ZNF750, CSNK2A2, GRM2, FNDC7, ATG10, CPT1A, PDGFA, RPL39, EIF2B3, NCOA7, RADX, LYRM4, MCF2L, PRKAB2, ELL, HMOX1,
CUL4B, AGFG2, ACTG1, POLR2H, STAG1, PSMC3IP, ZBTB40, BICDL2, ZNF85, EGFR, RTN4, TP53, PKNOX2, IGFBP2, RPS27L, CUEDC2, HMG20A, PDGFRL, FNIP2, BDH2, TOMM7, TRPC4, UBXN8, CAPZA2, BMP2K,
SIPA1L2, UQCRH

Decreased expression (137):
KCNH1 UBL7 TMEM200C TMEM129 DUOX1 IFI6 OLFML3 KYNU FABP12 FAM156A B3GNT9 ETV2 DOC2A KCNJ12 FUT4 STOX1 SYTL5 ARHGEF6 ADAM22 RBP7 FGF4 KANSL2 KLRD1 ENTPD4 DACH2
UBXN10 MYOCD NGEF TMEM196 ZNF653 TMEM253 FAM234A KIF1C-AS1 CER1 KIFC2 ZC3H11A NDRG2 SYCP1 PRB3 LDHAL6A CDK5 SERPINA10 IL11 SDHA AKAP19 MAPK13 UGT3A2 COMT DPH7 PRKAR1B
DBN1 SLC14A2 NXNL2 GOLGA8B FREM2 JAM3 OMA1 DHDDS FAM120A IFNAR2 FZD3 THSD7B DEPTOR YJEFN3 APOBEC3F NTF3 COL1A1 CLCN4 HYI SMPD2 TSACC NRDC UBALD1 RFC5 GPAT4
ERO1A CNOT3 TNKS2 RFX4 CLDND2 BEX5 GPC3 FEZF1 GKAP1 BACE1 ITSN1 IL18 SNRNP200 AREL1 SGSM2 THAP6 DVL3 RNF141 TAF13 DUSP6 CRYZ GOPC HGH1 FAM131A CDK5RAP3
AIFM1 KCNG1 ERH EMP3 WDFY2 AASS BKGD RCCD1 TET1 PTPRT MPHOSPH6 RASSF3 PTPRD MCU DHX15 NOA1 MAPK14 TNNC1 MOK NLRX1 STAC2 TPH2 MAP6D1 TBX22 PIWIL4
CCDC158 TEKT3 MXRA8 MEX3B MELTF GMPR ADGRB2 FGFBP3 ITGB1BP1 WDR43 CLDN12 MX1

Set: FRG1
FSHD region gene 1. This gene maps to a location 100 kb centromeric of the repeat units on chromosome 4q35 which are deleted in facioscapulohumeral muscular dystrophy (FSHD). It is evolutionarily conserved and has related sequences on multiple human chromosomes but DNA sequence analysis did not reveal any homology to known genes. In vivo studies demonstrate the encoded protein is localized to the nucleolus. [provided by RefSeq, Jul 2008] (NCBI Entrez Gene Database, 2483)
